# CPC013 PC3 6H-BRD-K58347372-10.0

Organism: Homo sapiens
Source: Enrichr library LINCS L1000 Chem Pert
Set type: genes differentially expressed after treatment with a drug or compound
Resource: https://clue.io/

Up-regulated or higher (38):
ADAMTS8, ADH5, AP3S2, C5, CCL25, CDH3, CEP76, CPD, CTBP2, DICER1, DMP1, DPYSL4, FAM149B1, FBXO21, GINS3, HSP90B1, IGHM, JMJD7, KAT7, KHDRBS3, NOS3, NPEPL1, PHGDH, PKLR, PLXNA1,
PPP1R14B, PTK2B, REEP4, RFPL2, RFX1, RPA1, RPL18, RREB1, SLC29A1, SOX11, SSTR3, TANK, XK

Down-regulated or lower (6):
ANK2, ARL3, BABAM2, DCAF6, GFPT1, SEC61A2
